Gene set: CPC020 A549 6H-BRD-K34098590-10.0
Species: Homo sapiens
Database: Enrichr library LINCS L1000 Chem Pert
Set type: genes differentially expressed after treatment with a drug or compound
Resource: https://clue.io/

Up-regulated or higher (82):
KHDRBS3, PMPCA, CD7, NPBWR2, NDUFAF7, SNHG20, ARID4B, ALDH9A1, SLC35A1, FBLN2, IGF1R, LMF2, SLC11A2, CCDC144A, POU3F2, SERPINB13, DECR1, PDE6G, PRPF18, NPEPL1, PPP1R14B, GABBR2, APOOL, RARB, CUL9,
EPOR, ST3GAL6, CPSF7, ITGB3, FAM135A, IL1R2, PLPBP, COCH, TDRD3, MSX1, SPDL1, RIMS2, LILRB3, KLK8, ALOX15, BTF3P11, KCNF1, PLEKHH3, TMEM165, CRLF1, ABCF2, CCDC91, CLEC1B, ANAPC5, PMP22,
HUNK, GABPB1, HTR3A, NPM1, NR2F6, COG7, PTMA, AKAP13, PATJ, ATF5, RB1, CNOT8, REEP4, IGFALS, SPINK2, NRG1, APMAP, ALDOA, RREB1, MAU2, ATP2A3, CTBS, PDE4A, RELB, ARHGAP26,
KLHL20, PRY, KAT7, PKP3, SFN, TM9SF1, HMBS

Down-regulated or lower (66):
PRCP, HESX1, ABCF3, ADAMTS7, PIP4K2C, ADAM17, TBC1D31, ADAM23, VIPAS39, DNAAF2, AFF1, BBX, TACC2, ERBB3, REG1CP, KIF5C, TOR1A, DNAJC15, FLT1, CEACAM1, PSMA2, AMIGO2, ZNF232, CR2, HSF1,
SYNRG, CLEC16A, ABHD2, FZD1, ALOX5AP, GFAP, CASP2, MRPS16, ATXN10, BTNL2, ALPK1, MBD3, SESN1, ITGA2B, CPA2, ARHGAP25, TIMM9, UTP25, CDC45, HADH, AKAP1, LYRM1, JPT2, COX7C, CARMIL1,
NALF2, G3BP2, ATF4, DPM2, ZNF148, LPCAT4, PRKAR1B, LAMA2, NTRK2, ATP6V0E2, DIAPH2-AS1, DR1, ALDH3A1, ATF7IP, AGK, DNAJC2
